Organism: Rattus norvegicus
Source: Enrichr library DrugMatrix
Set type: genes differentially expressed in rat or human cells and tissues after a compound
Resource: https://ntp.niehs.nih.gov/drugmatrix/

Up-regulated or higher (320):
Ndufb5, Rpsa, Zfp36l2, Smim14, Psma6, Klf6, Usp3, Rab5if, Ceacam1, Rrp7a, Rassf5, Snx2, Pglyrp1, Dnajc8, Rnf130, Plbd1, S100a4, Hck, Ppp3ca, Pdlim5, Kansl1l, Park7, Creld2, Mmp9, Dusp2,
Gpsm3, Bri3, Cln6, Rhoa, Psmc1, Lilrb4, Aif1, Ccr2, Pecr, Ppp1r18, Ctss, Dohh, Myo1g, Aldh3a2, Srgn, Tagln2, Per1, Tsc22d3, Mgat3, Pcbp1, Tmcc2, C5ar1, Uqcrc2, Cd44, Psmb10,
Mtpn, Or7a38e, Pgk1, Gabarap, Tnfsf13, Rbm3, Snw1, LOC120101643, Zfp36, C1qb, Hmox1, Lyz2, Map4k2, Pgam1, Prex1, Lamtor4, Ptprc, Hspa5, Oas1k, Ybx3, Nptxr, Bst1, Cndp1, Stk10, Acsl4,
Plac8, Ctdsp1, Atp6v0b, Ap1s2, Col10a1, Dstn, Rps11, Deaf1, Git2, Pacsin2, Fcgr1a, Ninj1, Ly86, Sqor, Clec4a3, Spcs3, Grn, Fcmr, Smco4, Hopx, Dgat2, Taldo1, Apoa1, Eef1g, Dock8,
Mob1a, Fam117a, Cpne3, Tram1, Clp1, Myadm, Eef1b2, Septin9, Prdx1, Smpdl3a, Alox5ap, C1qa, Nlgn2, Cd53, C3, Rps6, C17h6orf62-ps1, Bach1, Cdc50a, Ctsf, Rnf10, Ddx6, Chst12, Cd63, Limd2,
Cd47, Cdc42ep3, Coxfa4l3, Cdv3l1, Nme2, Slc25a3, Wdr83os, Rab27a, Commd8, Lrg1, Sod2, Amfr, Bpgm, Canx, Arpc1b, Npm1, Rgr, Acyp1, Rnf166, Slc6a18, Slc16a3, Tyrobp, Fcnb, Rhog, Lgals3,
Mgst1, G6pd, Rnaset2, Txnip, Pfdn5, Usp2, Dhrs1, Lcn2, Ddx27, LOC498277, Tacr1, Rpl35a, Adgre5, Il16, Calm2, Dapk1, Eif3h, Timm44, Cd48, Vsir, Ostf1, Cstb, Gdi2, Iqgap3, Cr1l,
Icam2, Notch2, RT1-DMa, Capg, Arhgdib, Cotl1, Il6r, Lage3, Septin1, Ccni, Cert1, Pilrb2l2, Rpl10a, Hemgn, Atp2b1, Rere, Emc6, Cox7a2l, Arf4, Mag, Brd2, Ppp2r1b, Ybx1, Cd14, Atp6v1c1,
Lamp2, Prr13, Gda, Tmem176a, Shisa5, Stat3, Osbpl9, Ptpn18, Srsf11, Rps5, Ehd4, Prelid1, Cd74, Hnrnpf, Pkib, Lsp1, Atp5f1a, Ctsz, Rpl32, Nme1, Rpl6, Med1, Morc3, Dars1, Cpa3,
Araf, Glod5, Fmnl1, Snrpb, Pkd2, Npc2, Lbr, Pik3cd, Id2, Cnot8, Hsbp1, Tnf, Stap1, Ugp2, Vim, Cd37, Slc40a1, Exoc3l4, Gss, Emb, Tmem147, Cxxc5, Fcgr3a, Btf3, Smap2,
Fbxl5, Khk, S100a9, Fech, Rpl23, Pycard, Itgb2, Lrba, Rab6a, Rpl29, Ssr2, Hacd2, Ethe1, Jchain, Syk, Tpt1, Rps20, Sert1, Anxa1, Sdf4, Rbm39, Nudt4, Atp5po, LOC685548, Cdc42,
Ranbp9, Cnn2, Farsb, Sypl1, Sft2d1, C1qc, Ccl6, Lcp1, Hp, Popdc2, Cdr2, Manf, Lsm5, Scn4a, Msrb1, Ogfrl1, Psma4, Thpol1, Rtl8a, Mkrn1, RT1-Da, Slpi, Slc7a9, Churc1, Ubl3,
Acta2, Dnaja2, Atp5f1c, Psma1, Echdc2, Csde1, Ptafr, Atp5pb, Atp6v1a, Rps8, Sub1, Thada, Rpl39, RT1-DMb, Slc7a7, LOC366772, Prf1, Atp1b3, Lamtor2, Txn1

Down-regulated or lower (280):
Abcb10, Abcb6, Abtb1, Acp5, Actl6a, Adora1, Adprs, Adrb2, Auh, Akr1a1, Akt2, Alad, Alas2, Alox15, Anapc2, Ankrd13c, Anp32e, Ap2m1, Apeh, Arf5, Arhgap11a, Arhgap21, Arl4a, Arl6ip5, Asns,
Atad2, Atp5mc1, Atp5mc2, Atp5mc3, Atp5mf, Bap1, Bcas2, Bcl2l13, Bola3, Brd7, Brpf1, Bsdc1, Bsg, Btg2, Cavin2, Cbln2, Ccna2, Ccne1, Cdc45, Cdca8, Cdk1, Cdkn2c, Chkb, Ckap5, Clk4,
Cmpk2, Cnot9, Cnp, Cnpy3, Col1a1, Copb2, Cops4, Cpeb4, Csrp1, Ctbp1, Ctsh, Cxcl12, Cyb561a3, Cyb5a, Dazap1, Dcn, Ddx1, Dek, Dhrs11, Dlgap5, Dnase1l3, Dnmt1, Dot1l, Dut, Eif2s1,
Eif4a1, Eif5, Eif5b-ps1, Emc10, Etf1, Ezh1, F5, Fads1, Fam111a, Fam76a, Fancd2, Fbxo7, Fbxw5, Fem1b, Fgf9, Fgl2, Fhl1, Flna, Fn3k, Fth1, Furin, Fxr2, Gars1, Gata1, Gclm,
Ghdc, Gp5, Gpc1, Gpx3, Gsta2, Gtpbp2, Guk1, Gypc, H1f0, H2ax, Hbs1l, Hdac1, Hipk1, Hk1, Hmbs, Hmgb2, Hmgn3, Hnrnpa1, Hnrnpm, Hprt1, Hspa8, Ibsp, Ifit1, Ifrd2, Igfbp5,
Incenp, Ints14, Ip6k1, Kat2b, Kcnn4, Kel, Kgd4, Kif15, Kifc1, Kmt5a, Kntc1, Lgals3bp, Lgalsl, Lig1, Lig4, Lmo4, Lyar, Lzts2, Mcm4, Mdc1, Mgat1, Micos10, Mif, Minpp1, Mki67,
Mmp14, Mpst, Mrpl28, Mrpl53, Mrps5, Mthfd2, Mybl2, Myh9, Ncapd2, Ncaph2, Ndufa5, Ndufaf8, Ndufb8, Nedd4l, Nedd8, Nfe2, Nmnat3, Npy, Nup210, Nxt1, Odc1, Pabir1, Pck2, Pcolce, Pdia3,
Pdlim1, Phb2, Phospho1, Pla1a, Ppif, Ppp1r9b, Prc1, Prdx2, Prg2, Prkag1, Prkar2a, Prph, Prps1, Psma2, Psma5, Psmb3, Psmb7, Psmc2, Psmc4, Psmd3, Psmd5, Psme4, Ptpn11, Rab29, Rabep1,
Rack1, Rb1, Rbbp7, Rbm10, Rbm8a, Rbpms2, Rec114, Rexo2, RGD1564906, Rmi1, Rnf19a, Rpl10, Rpl12, Rps15, Rps17, Rps19, Rrm1, Sbk1, Sdcbp, Selenof, Septin5, Serf2, Serping1, Sertad2, Sf3b3,
Sfpq, Shmt2, Slc16a1, Slc19a1, Slc30a9, Slc7a6, Smad5, Smox, Sparc, Srd5a3, Srrm2, Srsf5, Stk38, Stmn1, Stradb, Swi5, Tbce, Tcp1, Tcp11l2, Tfrc, Tln1, Tmed9, Tmem14c, Tmem256, Tmem50a,
Tmpo, Tnc, Top1, Tprg1l, Trak2, Trim28, Tuba1b, Tubb4b, Tubb5, Uba2, Ube2b, Ube2j2, Ube2l6, Ubl4a, Ubqln4, Ubr7, Ucp2, Urah, Urod, Use1, Vps51, Vwf, Wbp2, Xpo7, Ypel3,
Ypel4, Ywhah, Zdhhc16, Zfand6, Zfp260

Set: Cyclosporin A-70 mg/kg in Corn Oil-Rat-Bone marrow-3d
